Gene set: Fumaric acid_NCI-H460
Species: Homo sapiens
Database: Harmonizome dataset Tahoe Therapeutics Tahoe 100M Perturbation Atlas
Description: Fumaric acid perturbation in NCI-H460 cell line (Tahoe Therapeutics)
Set type: drug perturbation
Association: gene-drug perturbation associations by differential expression of gene following drug perturbation
Measurement: gene expression by RNA-seq

Increased expression (100):
EEF2, IGFBP3, TMSB10, GPRC5A, RPL3, AGAP1, NONO, DST, EFNA5, HNRNPA1, TNIP1, LOC112694756, MCL1, TBXT, TRIO, HNRNPA2B1, MSN, CRIM1, NCOR2, DYNC1H1, EEF1A1, MAML3, MAP4K4, B2M, PSD3,
GRAMD1B, FLNB, HDAC4, PGK1, EEF1G, RLIM, DDIT4, PCBP2, SRRM2, MYH9, YBX1, FLNA, HLA-A, PDE3A, HSPA8, YBX3, RPL23, SLC2A3, PRKAR1A, CDH13, MGAT5, HSP90AB1, PRELID2, ZC3HAV1, TMSB4X,
CTIF, ANXA1, PTPRM, MTHFD2, CCL5, BNIP3, SMOC1, BHLHE40, LIMCH1, DENND1A, RPL11, NR4A1, GIGYF2, APLP2, HSPA9, HLA-B, PPFIA4, RPL35A, TPM3, AUTS2, DNER, LDHA, MORF4L2, MDM2, ACTG1,
RPL37, NFE2L1, RPL35, SET, CTSL, UBA1, HYOU1, SUPT6H, ARGLU1, EZR, PYGL, ANKRD11, PKM, SPTAN1, RPS4Y1, GLRX, SPTBN1, RACK1, HIVEP2, SLC2A1, GBE1, KMT2D, RERE, ABL1, CEP250

Decreased expression (100):
CD55, GAPDH, GDA, CYP1B1, COL5A2, TM4SF1, PDE4D, PDLIM5, SLC7A11, SLC7A2, CDH11, TFPI2, KYNU, NAMPT, HSPA5, SMYD3, FNDC3A, CXCL8, ZEB2, NCOA7, RASSF8, ATP2B1, TPT1, AGTPBP1, SLC39A8,
TXNRD1, NTN4, SRGN, NEK7, BMERB1, OSMR, TFPI, TNPO1, ATAD1, ASH1L, P3H2, PHLDB2, HSP90AA1, NT5C2, NUCKS1, ERC2, COL4A5, DGKD, INHBA, SH3KBP1, TGFBI, CD109, JMJD1C, DCBLD2, RPS23,
IER3, SCD, AKR1C1, SEMA3A, ANKHD1, NFX1, ZBTB38, ENAH, IARS1, WSB1, FN1, VIM, STXBP5, ABCC2, TUSC3, RPS2, NF1, MAP3K20, PALLD, PRKRIP1, PDE10A, ABL2, CCDC68, ITGA2, BRAF,
SMURF1, EXT1, RNF19A, IFIH1, LPGAT1, ZC3H12C, SLC38A2, PRKD3, LMAN1, NFE2L2, CD44, DNAH14, IFI16, DPP10, RPS6KA3, EIF5B, ACBD6, SPOCK1, MON2, GNAS, PNRC1, GPHN, UBXN4, FBXL13, BPTF
